# LJP006 MCF10A 3H-HG-6-64-01-3.33

Organism: Homo sapiens
Source: Enrichr library LINCS L1000 Chem Pert
Set type: genes differentially expressed after treatment with a drug or compound
Resource: https://clue.io/

Up-regulated or higher (61):
ABCC5 ACSL1 ARMCX3 ASNS ATF4 AZGP1 BACE2 BASP1 BCAT1 BCL6 CDK14 CHAC1 CHL1 COL15A1 CYP51A1 DDIT3 DEPTOR DLK1 DUSP1 ELF5 EPCAM ETV5 FABP4 FBXL7 FGFR3
GDF15 GULP1 GYPC HERPUD1 HLA-DPB1 HOXA5 IFRD1 KRT7 NFIL3 NIBAN1 NUPR1 OSBPL10 PCK2 PDGFC PEG10 PHGDH PLAT POSTN PSAT1 PSPH RELN RGS2 RHOBTB1 S100P SGCE
SLC7A11 SPINK1 SPRY1 TESC THBS1 TRIB3 TSC22D3 TXNIP WNT5A ZNF217 ZNF304

Down-regulated or lower (55):
LEFTY1 IER3 CCL20 NOX1 CCN1 HSPA1A FGFBP1 TRAC CD44 IL1B CTSB TFPI2 FOSL1 NRG1 EGR1 EREG ID4 STK26 PLIN2 TFAP2B HMGA2 SATB1 CD24 COXFA4L2 CHI3L1
CA12 PRKCB DUOX2 COL6A1 SLC5A3 GBP1 CEACAM7 ODC1 BLNK ADRB2 TIPARP SELENOP PEX11A PGGHG TNF UGT2B17 ADM SLC1A1 S100A10 SOX9 SERPINB2 ALDH2 TF CAMK2N1 FRZB
PLOD2 EGFR EIF5A AREG BPHL
